Gene list: MARK1
Organism: Homo sapiens
Source: Harmonizome dataset CM4AI KOLF21J CRISPRi Gene Perturbation Atlas
Set type: gene perturbation
Association: gene-gene perturbation associations by differential expression of gene A following perturbation of gene B
Measurement: gene expression by RNA-seq
MAP/microtubule affinity-regulating kinase 1.  (NCBI Entrez Gene Database, 4139)

Increased expression (231):
LIPK, SLC5A8, MS4A4E, SLC26A6, LIPH, SERPINA11, FGL1, GFRA3, PCDHB6, SLC35G6, ZNF467, CARD16, SLC6A1, LAX1, IZUMO1, RS1, DNAI2, CD300E, TAS2R31, PRB1, FOLR1, PLEKHG7, SLC6A19, TXLNB, HGD,
TNK1, PCDH1, C9orf152, SPINK7, SOWAHB, ICOS, FAM216B, CAPS, CPLX4, HLA-DPA1, MYL5, ANKRD34A, TRIM72, LYZL6, OSGIN1, TM4SF20, CLEC19A, SH2D5, CCL5, GJB1, KCNJ2, OLIG2, MSC, OPRL1, NMUR1,
SPMIP9, GBP6, ST6GALNAC2, KRT86, SRGN, LOC124906892, TRIM31, ASB5, BDKRB2, MYL10, SPATA22, PHF24, MINAR2, DYNLT4, TEX53, NOTCH2NLB, C1orf202, MDFIC2, GSG1L2, TERB2, CHCT1, DEFB131B, MPIG6B, ALKAL1, ARL14EPL,
KL, CCDC92, OR2A12, MSX1, CLIP4, DAO, TEX101, C5orf58, PCDHB12, PCDHA8, FOXD1, TLR7, MIA, ARMS2, RNF183, ZG16B, LTF, WDR93, ZNF683, LGSN, GPR85, OR2D3, NR0B1, CDK5R2, ZNF436,
HES2, SCML1, SAMD9, GBA3, MESP1, HSPB2, TF, STMND1, PRRX1, CARD6, AMN, NUTM2D, PSORS1C1, DDX4, DMRT1, SLITRK1, MT1M, TEX12, AKR1B15, CH25H, HAVCR1, NOX3, CYSLTR1, HHLA2, F2RL3,
SERINC4, BTNL9, BTNL3, NPBWR1, RSPH10B2, POF1B, LCNL1, RGS11, EVPLL, PROK2, B4GALNT1, OR56B1, EFCC1, PITX2, R3HDML, NR2F2, SERPINB2, SERPINB8, KCNA5, PFKFB1, PCDHGA12, FAM151A, ACRBP, CAMK1G, NR4A3,
EOMES, OR52N2, CYP4A22, PFN4, DAW1, LRRC38, PRAP1, RERGL, F13B, OR14A2, ASCL3, CTSE, ASCL5, CD27, MOG, DCST2, TMEM31, TEX38, GPHRB, AADACL3, KCND1, ECE2, MPP3, BRWD1, PLXNC1,
DTD1, C2orf42, H1-2, ALDOC, PLCXD2, TMX2, TWNK, SLA2, SAMD11, RALBP1, TMEM267, NPIPA5, SIPA1L3, SAXO4, RNFT1, BATF2, TAF11, AZIN2, ST7L, IGBP1, TADA3, NSUN5, ATP6V1E2, MS4A15, EFNB3,
GRPEL2, COX20, PHLDA3, CPN1, VSNL1, ZNF280C, CAAP1, PRR16, C18orf54, ALAS1, ADGRG2, GPSM3, ELL3, CCDC159, RLN1, IKZF3, GABRA4, AQP3, RNF222, SERF1B, KDM5C, SLIT2, AARS1, KIAA1328, SYNPO2,
AFF3, BRAP, MMP17, TIA1, FBLL1, TMEM39B

Decreased expression (108):
SPPL2A, CFAP54, EFNB1, PEBP4, EPB41L4A, SIK1, EPAS1, ARSB, TMEM255A, ZNF717, ANKMY1, KCNMB1, CD79A, C5AR1, PRAM1, BMP8B, ALDH1L1, P2RX7, SPDYE2B, LCAT, NME5, GNRHR, TRPC5OS, GUCY2F, FGF4,
KLHL34, ARHGDIB, CD101, ZFP28, BARX1, KCNA1, ABCB1, MAT1A, RIPPLY2, CRYBA1, CD200R1, GBX1, RIBC1, HJV, RSPH9, GABRR2, ARR3, ERFE, RAD51AP2, CDC20B, MROH5, AMIGO1, ACBD3, APEX2, WASL,
NR1I2, H2BC26, SKIDA1, STOM, H2BC17, UGP2, UBE2E1, TRAM1, SPATS2L, SURF6, PTEN, SLBP, ASGR1, CFAP418, CDK3, PYM1, TXNIP, FAM76B, KIAA1586, ATG9B, CCDC175, NDUFV2, RPS6KA4, PABPC1L, COPG1,
BEST4, RIMKLA, PPP1R15A, ASNS, TXK, LAMTOR5, FBXO46, C16orf89, ADAMTS3, MARK1, C19orf84, NDFIP2, TMEM160, NUMB, KIFAP3, TCL1B, RBX1, PLA2R1, RAE1, LGR4, EZH1, PEX11A, POLL, ETHE1, GIT1,
ERCC1, BAZ1A, BDH2, ANKAR, RPL29, HELZ2, SUPT20H, TM6SF1
